# CPC006 MCF7 24H-BRD-A36630025-0.35

Organism: Homo sapiens
Source: Enrichr library LINCS L1000 Chem Pert
Set type: genes differentially expressed after treatment with a drug or compound
Resource: https://clue.io/

Up-regulated or higher (151):
ACSBG1, ACVR1B, ADCYAP1, ADH5, AHNAK, AKR1C3, ALDH1L1, AMHR2, ANKLE2, APOA1, APOE, ARL4A, ARPC2, ART3, ASXL2, ATG9A, ATP2B2, ATRAID, ATXN2L, AURKA, BGN, BHLHE40, BNC2, CA3, CALM1,
CAPG, CAPZA2, CARD8, CASC3, CAV1, CAV2, CCDC177, CCDC22, CCHCR1, CCR9, CDC40, CDK13, CDKN2D, CEBPD, CEP83, CFH, CHRNB2, CLASP2, CNPPD1, COL19A1, CREB3L1, CREBL2, CRH, CRX, CRYZ,
CSF2, CTSB, CYLD, DCTD, DDB2, DDIT4, DDX31, DICER1, DKK3, DMAC2L, DNAI2, DNASE1L1, DST, DTWD1, DUSP22, DYRK2, EBAG9, EDEM3, EI24, EIF3B, ELAVL2, ELK1, ELOVL6, ELP4, ENC1,
ENDOU, ENTPD4, ESR1, ETV2, FAH, FAM135A, FBXL6, FOXC2, FOXL1, FRS2, FXYD7, GBX2, GDF10, GFPT1, GK, GMDS, GNL3L, GOLGA3, HEBP1, HLA-C, HLA-DRB4, HLF, HLTF, HMBS, HMGN3,
HMX1, HNRNPD, HNRNPDL, HNRNPH2, HS6ST1, HSF4, HSPA13, HTR3A, HYMAI, IFT122, IL21R, INPP5D, IQGAP1, ITGAE, JAG1, JPT2, KCNK7, KIRREL1, LIG3, LOC440434, LOXL1, MAPRE3, NOP14-AS1, NOX4, NPAT,
NUP214, PKP3, PLPBP, PNP, PTK2B, RAB3GAP2, RAC2, RAD50, RBMX, REEP5, SH3BP5, SLC17A7, SLC35B1, SLC5A6, SND1-IT1, STAT3, STXBP1, TAF1A, TMEM59L, TP53, TRIM13, UBQLN2, UGDH, VWA7, ZNF148,
ZXDB

Down-regulated or lower (307):
ALDH3B1, CCR1, ATP2B1, C7, BAD, TAOK2, BACH1, ARL2, KIFBP, DCAKD, ABCD1, MIF, CIAPIN1, ARL1, ADGRB3, NUSAP1, WASHC4, IL1B, GABRA5, ARMC8, CALB2, GPATCH3, RPN1, ANKRD12, CLDN11,
EIF4G1, FGFR2, TRAM2, EFHD2, CDH2, WASF3, EMP3, MYL9, ASNS, CEP97, DHX9, HMGCS1, NPC1, ANXA3, CASP10, ALAD, ASB8, CLTCL1, AKTIP, CDC16, CACNA2D1, REX1BD, PIP4K2B, HROB, EVX1,
ATXN7L3B, ATP5MJ, IRF5, CSGALNACT2, CDC14A, PPP1R13B, IL27RA, BCL6, SGF29, AMBRA1, OSBPL2, ADAM5, MSH6, CCDC33, SMC4, CACNA1I, HAL, PRDM16, FRZB, EZR, GH1, C2CD2, YJU2, ASB1, CR2,
TENT5A, GPD2, CHD7, BTN3A1, GTPBP4, ATP9A, ABHD2, DOK4, TRAPPC6A, CNIH1, CDC123, H2AC8, ADCY1, ARFGEF2, FOLH1, B4GALT4, GPAA1, ANKRD2, ENOPH1, AP4S1, CD86, STK25, DEGS1, GAS7, HNRNPC,
GARNL3, COX6A1, CD84, ADRB2, CD6, HGF, NENF, RRP12, CACNG1, DDR1, ELOC, ARL6IP4, NUCB2, CALR, CASKIN2, ANK3, EIF3M, GRIA2, PRUNE1, ACTA1, GMIP, CDYL, AMH, BABAM2, FRAT2,
SCCPDH, ANXA5, ALDH7A1, CDKL5, GABRG2, APP, CLTC, DTX3, FBRS, GSTA1, ARFIP2, GUCY1A2, H2BC9, CHRNA4, GPLD1, MTNR1B, ACTN4, APAF1, FBXO11, TFDP1, ADAM22, ATN1, INTS15, ELMO1, TIMM17B,
ADGRF5, CCT8L2, LAMP1, COA1, ARHGEF10, FUT2, CTRL, EED, CD47, BCAP29, ABCC8, ARHGAP35, ARID3A, TACC2, COL5A1, CETP, CHMP2B, USP7, ATP6V1D, ATP6AP2, ASMT, ATP2A3, CHST3, CRYBB1, APPBP2,
ERC1, CCNK, GPX7, CLDN9, GFI1B, GAR1, GAD2, DAXX, ARMCX5, CELA2B, LSR, MAPKAPK5, HARS2, SACK1E, CYP1A1, FGF18, H2AZ2, ZC2HC1C, POLD4, GNAS, ERI2, GTF2A1, H2AC4, IKBKE, ALOX12B,
H2BC5, GORASP2, THAP11, GRK3, BMAL1, BCAR3, ANKRD27, GK, JMJD6, GPR37L1, ITGB5, COX7B, SLC37A4, CHKA, DLX4, PSME2, SLC2A9, ELSPBP1, GML, ANKRD13C-DT, PTPRC, CAP2, AMD1, CHRDL1, ADGRE3,
CES3, AKAP13, AHCYL2, GPM6A, DDOST, ANKHD1, GMPR2, PTPN21, ANKLE2, ANKRD36BP2, SNCA, CNOT3, UFM1, OXCT1, CLTA, ARPP19, FRAT1, CACNG2, BBIP1, RETREG2, ACTB, PRKACA, TOR1A, FERMT2, FAM215A,
PLK1, GOLGA7, GUCA2B, FUBP1, GPR161, AAK1, CIC, ARHGDIB, DNAJA2, CDC42EP3, GRAMD1C, FXYD3, HPCA, GPR25, NCAPD2, COX5B, CDHR5, ABR, COL4A6, ABCC6, KLF15, ACOT13, CD7, GNB5, GNB3,
HK2, COX7A2, ATP6V0A1, AGXT, MNAT1, HNRNPR, ATP6V1A, CDH18, ARSB, CENPA, ARHGEF40, DBN1, ASTN1, STAT5B, DUSP3, ARAP3, EGR1, CLEC5A, AP3S2, CAMK2G, DEFB1, SMNDC1, ACTR5, ARHGAP26, GNA11,
ALOX12, CNOT4, H2AC6, WIPF2, CYP2D6, CYB5R4, LRRC41
